Regadenoson
Homo sapiens, Enrichr library LINCS L1000 Chem Pert Consensus Sigs

Set type: genes differentially expressed after treatment with a drug or compound
Resource: https://maayanlab.cloud/sigcom-lincs/#/Download

Up-regulated or higher (248):
ADAT1, ADGRL3, ADH5, ADORA2B, AKR1B10, ALDH1A3, ALDOB, AOC1, AP2S1, APOD, AQP3, ARNT2, ARPP19, ASS1, ATOX1, ATP5F1D, AUTS2, BACH2, BCHE, BMI1, BOP1, BPHL, C1QA, C1QB, C1QBP,
CA12, CA2, CASP1, CASP3, CCL21, CCL5, CD163, CD38, CD7, CD96, CDKN3, CEACAM5, CEMIP, CENPU, CHIC2, CHMP6, CHST2, CIAO3, CKAP2, CKS2, CLCA1, CLEC10A, CNN3, COL4A2, COL6A2,
COTL1, COX7B, COXFA4, CRIP2, CSRP3, CST7, CXCL12, CXCL14, CXCL9, CYTL1, DDAH1, DEFA5, DEFA6, DEPTOR, DES, DHTKD1, DIPK1A, DMPK, DNAJC1, DNASE1L3, DNM1L, DTL, EAPP, EDN3, EFNB2,
EIF5A, EMILIN1, ENPP2, EPHB2, EPN2, ERCC1, ERGIC2, F13A1, FABP1, FABP7, FBXO11, FKBP11, FLNC, FSCN1, GALNT10, GATM, GBP1, GNG7, GNLY, GOLT1B, GPR37, GREM1, GRIA2, GRWD1, GSTT2,
HBB, HPGD, HPRT1, HSBP1, HSD11B2, HSPA2, HSPA6, HSPG2, IDH2, IGLL1, IL7R, INTS13, IRF1, ITGAE, ITM2C, KCNK3, KCNN3, KLRB1, KLRF1, KRT20, KYNU, LAP3, LGALS4, LRRC40, LSM5,
LYRM4, LYZ, MAD2L1, MAGOHB, MARCKS, MARCKSL1, MB, MCM4, MCM6, MDK, METRN, MKNK1, MOB4, MOXD1, MPC1, MRPL13, MRPS2, MRPS35, MT1X, MTCL1, MYBL1, MYBPC1, MYH2, NCAM1, NCAN,
NDUFAB1, NDUFV2, NES, NKG7, NME1, NMU, NPRL2, OPN3, PDLIM3, PDLIM5, PEA15, PF4, PFDN5, PLA2G2A, PLAC8, PLEKHA5, PLN, PLP1, PLVAP, POLR2I, PPBP, PRDX2, PRF1, PRKAR2B, PSMA6,
PTPRO, PTPRZ1, PUF60, PYROXD1, RAB40B, RCAN1, RCN1, REG1B, RELB, RND3, RNF115, ROBO1, RPL36, RPS27L, S100A8, S100A9, S100B, S100P, SAR1B, SCG5, SCO2, SCRG1, SELENOW, SFRP1, SLC25A11,
SLC39A8, SLN, SNAP25, SNRNP25, SNRPD2, SOX11, SPINK4, SRGN, STAT1, STAT4, STK38L, STOM, STUB1, SUCLA2, SYNM, TFF3, TGFB1, TGFBI, TGFBR2, THY1, TIMM22, TIMM8B, TIMM9, TM9SF3, TMED3,
TMEM131L, TMEM158, TMT1A, TNC, TNNI1, TPI1, TPM3, TRAPPC2L, TRIB2, TUBB2A, TUBB2B, TXNDC9, TXNIP, TYROBP, UBE2E1, UCHL3, UQCR11, UQCRQ, VCAM1, WTAP, YARS2, ZNF32, ZNF593

Down-regulated or lower (246):
ABCC5, ACOX1, ACSS3, ACTA2, ADA2, ADIPOQ, ADIRF, AFP, AGR2, AHNAK, AHSG, AKAP12, AKAP7, ALB, AMIGO2, ANXA3, AP1G2, APBB2, APOA2, APOH, AQP9, ARHGAP29, ARHGAP44, ARMCX6, ASRGL1,
ATF3, ATP11B, ATP9A, BAMBI, BCAP31, BCL6, BEX3, BHLHE41, BSPRY, BTG2, C3, CANT1, CD44, CD83, CD99, CDH1, CDKN1A, CDKN2A, CHRDL1, CKB, CLSTN2, COBL, COL1A2, CPB1, CRABP2,
CST6, CSTB, CTSK, CXADR, CXCL2, CYB5R2, CYP4B1, DAPK1, DDX3Y, DEPP1, DHCR24, DLK1, DNMT3A, ECM2, EFHD1, EFNA1, EGR1, EIF3F, ELF3, EMP1, ENTPD3, ERBB4, ESR1, ESRP1, EXPH5,
F3, F5, FN1, FNBP1, FOLR1, FOS, FOSB, FOXC1, FSTL1, FXR1, GABRP, GATA2, GDF15, GGA3, GNAI1, GPC3, GSDME, GULP1, HEATR1, HOOK2, HS3ST1, HSPA5, IARS2, ICA1, IDE,
IFITM2, IFITM3, IGSF3, IKZF1, IL1RN, INAVA, INPP4B, IRS2, ITGB1BP1, ITPR3, JADE2, JPT1, KDM5D, KLC1, KLF10, KLF6, KLK10, KLK11, KLK5, KRT14, KRT17, KRT19, KRT5, LAMA3, LGR5,
LPL, LRRC15, LRRC17, LTA4H, LYST, MAMLD1, MAP7, MBOAT7, MCTP1, MECOM, MED13, MEIS1, MEIS2, MET, MID1, MLPH, MMP7, MN1, MSMB, MSX1, MUC16, MYB, MYLK, MYO5C, MYOF,
NFATC3, NHERF1, NINJ2, NRIP3, NUP85, OXA1L, PABPC4, PBX3, PCOLCE, PDIA3, PECR, PEG3, PER2, PGAM1, PGGHG, PLAAT3, PLAUR, PLCXD1, PLIN1, PPFIA1, PPP1R15A, PRDX1, PROM1, PTGS2, QPCT,
RAB11FIP1, RAB25, RAI2, RALGPS1, RBM47, RBP4, RNH1, RRAS2, RTN3, S100A10, SAT1, SCGB1D2, SCGB2A1, SCGB2A2, SCNN1A, SCPEP1, SCUBE2, SDC4, SERPINA1, SERPINA3, SFRP4, SHTN1, SIDT2, SIRT3, SLC16A5,
SLC25A14, SLC25A6, SLC2A3, SLC34A2, SLC39A6, SLC44A4, SLC6A14, SLC7A7, SLPI, SMARCA1, SNX1, SORBS3, SORT1, SOX9, SPON1, SPP1, SRC, ST6GALNAC2, STAP2, STC2, STK26, STX3, SYBU, TACSTD2, TALDO1,
TARBP1, TCAF1, TCEAL9, TCF7L2, TIMP1, TLR4, TM4SF1, TNFAIP2, TPP1, TRAPPC3, TREM1, TSPAN1, TTC39A, TTR, UBQLN2, VCAN, VTCN1, WDR19, WFDC2, WLS, ZNF83
